Organism: Homo sapiens
Source: Enrichr library Old CMAP
Set type: genes differentially expressed after treatment with a drug or compound
Resource: http://www.broadinstitute.org/cmap/

Up-regulated or higher (100):
- NOS1 (nitric oxide synthase 1)
- PARVA (parvin alpha)
- SLC38A12 (solute carrier family 38 member 12)
- TRIP11 (thyroid hormone receptor interactor 11)
- POMT2 (protein O-mannosyltransferase 2)
- E2F1 (E2F transcription factor 1)
- TLE1 (TLE family member 1, transcriptional corepressor)
- TOP3B (DNA topoisomerase III beta)
- GPR137 (G protein-coupled receptor 137)
- LY6D (lymphocyte antigen 6 family member D)
- CDH8 (cadherin 8)
- NPR3 (natriuretic peptide receptor 3)
- MICAL1 (microtubule associated monooxygenase, calponin and LIM domain containing 1)
- ACVR1B (activin A receptor type 1B)
- DLC1 (DLC1 Rho GTPase activating protein)
- MED31 (mediator complex subunit 31)
- LYL1 (LYL1 basic helix-loop-helix family member)
- SRCAP (Snf2 related CREBBP activator protein)
- SRPK3 (SRSF protein kinase 3)
- RASAL2 (RAS protein activator like 2)
- AUTS2 (activator of transcription and developmental regulator AUTS2)
- S100A9 (S100 calcium binding protein A9)
- PHLDA1 (pleckstrin homology like domain family A member 1)
- MSMB (microseminoprotein beta)
- SERHL2 (serine hydrolase like 2)
- RND2 (Rho family GTPase 2)
- MFGE8 (milk fat globule EGF and factor V/VIII domain containing)
- MAPK8IP3 (mitogen-activated protein kinase 8 interacting protein 3)
- RGS12 (regulator of G protein signaling 12)
- LIG3 (DNA ligase 3)
- STMN1 (stathmin 1)
- SLC44A1 (solute carrier family 44 member 1)
- GRK6 (G protein-coupled receptor kinase 6)
- MLLT3 (MLLT3 super elongation complex subunit)
- LATS1 (large tumor suppressor kinase 1)
- ADAM19 (ADAM metallopeptidase domain 19)
- LILRB1 (leukocyte immunoglobulin like receptor B1)
- ALS2CL (ALS2 C-terminal like)
- RRAGD (Ras related GTP binding D)
- AAMDC (adipogenesis associated Mth938 domain containing)
- NF1 (neurofibromin 1)
- CST6 (cystatin E/M)
- NEUROD4 (neuronal differentiation 4)
- BMP5 (bone morphogenetic protein 5)
- HR (HR lysine demethylase and nuclear receptor corepressor)
- ING2 (inhibitor of growth family member 2)
- HOMER3 (homer scaffold protein 3)
- FZR1 (fizzy and cell division cycle 20 related 1)
- QKI (QKI, KH domain containing RNA binding)
- NOD1 (nucleotide binding oligomerization domain containing 1)
- IL1B (interleukin 1 beta)
- PLCB1 (phospholipase C beta 1)
- PROS1 (protein S)
- IQCK (IQ motif containing K)
- ATPAF2 (ATP synthase mitochondrial F1 complex assembly factor 2)
- SLC22A4 (solute carrier family 22 member 4)
- KLF13 (KLF transcription factor 13)
- SGCG (sarcoglycan gamma)
- RECQL5 (RecQ like helicase 5)
- TADA3 (transcriptional adaptor 3)
- APOE (apolipoprotein E)
- PDE6B (phosphodiesterase 6B)
- TBC1D2 (TBC1 domain family member 2)
- DGKE (diacylglycerol kinase epsilon)
- TBC1D5 (TBC1 domain family member 5)
- RNF122 (ring finger protein 122)
- AK1 (adenylate kinase 1)
- RGS14 (regulator of G protein signaling 14)
- KLF6 (KLF transcription factor 6)
- WWP2 (WW domain containing E3 ubiquitin protein ligase 2)
- CBL (Cbl proto-oncogene)
- CRELD1 (CRELD disulfide isomerase 1)
- PITPNM1 (phosphatidylinositol transfer protein membrane associated 1)
- APAF1 (apoptotic peptidase activating factor 1)
- LSP1 (lymphocyte specific protein 1)
- CDC25C (cell division cycle 25C)
- IL23A (interleukin 23 subunit alpha)
- MINK1 (misshapen like kinase 1)
- RCN3 (reticulocalbin 3)
- PLIN2 (perilipin 2)
- MAP1A (microtubule associated protein 1A)
- GGTLC1 (gamma-glutamyltransferase light chain 1)
- NR2F1 (nuclear receptor subfamily 2 group F member 1)
- OPRPN (opiorphin prepropeptide)
- PSMD11 (proteasome 26S subunit, non-ATPase 11)
- MYOF (myoferlin)
- CPLANE2 (ciliogenesis and planar polarity effector complex subunit 2)
- JAK2 (Janus kinase 2)
- SUGP1 (SURP and G-patch domain containing 1)
- CACNA1H (calcium voltage-gated channel subunit alpha1 H)
- SIGLEC6 (sialic acid binding Ig like lectin 6)
- OVOL1 (ovo like transcriptional repressor 1)
- SIRT5 (sirtuin 5)
- ZNF484 (zinc finger protein 484)
- DNAJC8 (DnaJ heat shock protein family (Hsp40) member C8)
- SECTM1 (secreted and transmembrane 1)
- RABEP1 (rabaptin, RAB GTPase binding effector protein 1)
- PRODH (proline dehydrogenase 1)
- OVOL2 (ovo like zinc finger 2)
- LOC100293559

Down-regulated or lower (100):
TDRD1, ZNF428, ZNF10, KIF13B, MMP15, IRF1, ACTL8, KLHL25, NKAPD1, IDI2-AS1, NBEAL2, TTC33, ANKZF1, PCSK7, SMPD2, ELSPBP1, IPO8, ARHGDIB, B4GALT2, KCNF1, TUBGCP5, PLA2G4C, ZNF248, SNX15, DNALI1,
CIDEC, WDR91, RAD51AP1, BAG4, BCL11B, TTLL1, RTL10, FLJ11710, LOC729991, GBP2, SERPINE2, NPIPB15, TESK1, ZFP30, LOC100288007, PIP5K1C, SAV1, KRT24, TWF2, VASH1, ZNF365, ATXN2, H2BC4, ITGA3, MOSPD3,
H2AC16, FKBP10, KRT15, MC1R, USP20, ADGRE5, TRIM5, NEK11, BMERB1, ACADSB, STARD3, PRKAR1B, TMEM121, IFI6, SLC5A2, BAHD1, ODZ3, RUFY2, FAAP24, SLC35C1, PYGB, PLD2, USB1, RPGR, CRYBG3,
CASD1, ZNF571, PCDHA6, HSD17B14, PROCR, DIP2A, PPP4R3B, ZNF747, DOCK1, ATAD5, FGGY, WDR62, TESPA1, DYSF, RELB, CIRSR, PRPH, LOC202181, ANKEF1, ST3GAL5, CD82, CCDC85C, FANCE, TMEM120B, PDP1

Gene set: benzathine benzylpenicillin-7359
